Set: ATR_knockdown_140_GSE31912
Species: Homo sapiens
Database: Harmonizome dataset GEO Signatures of Differentially Expressed Genes for Kinase Perturbations
Study: GSE31912
Link: http://www.ncbi.nlm.nih.gov/geo/query/acc.cgi?acc=GSE31912
Set type: kinase perturbation
Association: gene-kinase associations by differential expression of gene following perturbation of kinase
Measurement: gene expression by microarray

Increased expression (300):
TYSND1, SLC25A22, LY6D, SHMT1, SLC22A13, SV2C, WFDC10A, PLA2R1, TUB, C1orf115, ODAM, KIF1C, FLJ25758, DRD2, TMEM132D, RHBDD1, PEAK1, MMP2, ARL9, SNRPN, MROH7, TBX20, LOC100506667, LINC00102, CASC2,
CLPS, LOC643201, ECHDC2, MRTFA, PLCD1, PITRM1-AS1, SLIT1, SCRG1, PCDH20, GABRA6, MAMDC2-AS1, CPEB2-DT, OLFM4, KCNH5, PCSK5, LOC100130264, DTX3, CLRN1, ZNF880, AIF1, ZSCAN25, NPAS4, TMEM145, TXNDC15, OMD,
VWA8-AS1, LOC101928043, LINC00851, DRC3, ZCCHC17, RILPL1, IGHMBP2, NETO1, SRRM4, ART5, SLC25A3, RPS26, EGFLAM-AS2, IPCEF1, SRP72, PARS2, ZC3H12B, LINC00968, IL1RAPL1, HHIP, FCRL2, CFTR, NOL4L, ARID3B, SLCO1B1,
MYOM1, MAP3K12, KCNT2, EPB41L4A-AS2, BEST3, SPG11, TNFRSF4, ABTB3, TGM2, ADGRB3, GYPA, QRSL1, MFAP5, ARL8A, LY6H, SOX10, CNPY1, MDH1B, PATE1, KLHL34, POLR1HASP, OBSL1, ARAP2, GLIPR1L1, IL17F,
ADGRG4, TUSC7, LINC00491, MAP2K5, LOC441052, PEX5L, MEP1A, LOC101926915, SMARCD2, VCP, NLRC3, CR1L, SCEL, CHSY3, GPR173, PRAF2, EFHC2, SFTA3, CHL1, TMEM200A, DEFB118, GCK, IFI16, SCN9A, PRKCZ,
CSMD1, OLR1, ZNF568, HTR1B, PDE8A, SLC45A3, LINC01091, NKG7, LOC101928525, CDH8, GALNT15, ADAM29, LINC01350, RBMS3, RNF2, DPPA5P4, ACTN3, SDHAP1, TRIM55, LY75, ALB, DROSHA, OR10D3, CKAP5, MMP8,
MUSK, PRUNE2, SUPT20H, SLC1A6, TBC1D25, FBXO40, LOC101926892, MYH7, SLC40A1, ACSS1, OR2B3, TOX3, CCBE1, APBB1, HERC2, AACS, LINC01545, LGALS8, HAS2, SHANK3, ADGRE2, LRRN4CL, ADAM20, CLIP1-AS1, HOXC12,
SPART-AS1, TMEM143, LINC01352, LINC01094, ZBED5, GRID1-AS1, ODAPH, C6, COLEC11, HSD17B12, KIR2DS4, ADAM30, LINC00343, KCNB1, ZNF212, SLC25A46, SEC31A, POU6F2, ADARB1, TNFAIP1, LOC93444, LINC01215, GJD3, SPPL3, ZNF829,
VWA1, LOC200830, LINC00301, PSMF1, DENND10, ARHGAP28, FGD2, PSMB1, CEL, LINC01029, LINC00867, RASSF6, NLGN4Y, SOX1, LINC00460, LARGE-AS1, KCNJ16, LINC00544, GLRA1, TADA2B, ACSM5, KCNG4, TMT1B, ABHD12B, MRPL45P2,
VPS53, GABRA4, SLC9C2, LOC388456, SEL1L2, EBF1, PIK3R4, SERPINB6, SIRPB1, IGFBP7-AS1, PAGR1, ZNF32-AS3, NOP16, ATP1B2, LOC101929690, LOC101928417, C7, GRSF1, CLCA2, VN1R3, TOMM70, DLX4, SPZ1, NUP85, TNMD,
RNF217-AS1, CASK, LAMA4, LOC643711, TMEM218, UBE4A, LOC100506489, TNK1, LOC101927797, TINAG, ZSCAN12P1, FYN, LOC101929123, LOC150005, NLGN2, EN1, IGLV@, FAT3, LOC100507283, CSPG4, MDGA2, YIF1A, PCDHA2, DNAJB11, BABAM2,
ZBBX, ARSB, NCF4, CHST5, IL1RN, LOC100507165, SNTG1, PSME3IP1, CFAP43, ARHGAP26, NRROS, LOC101927066, KRT33B, FOXN3-AS2, DDX41, ZNF839, CLMAT3, RASSF4, ADPRHL1, PLA2G1B, DNAAF1, IRAG2, MN1, LOC101928388, LAT2

Decreased expression (300):
ANKRD44 NEK3 CXCR1 AKAP14 TYRO3P BLZF1 ESCO2 PPARA ACBD5 CSNK1G3 USF3 RESF1 LGALS4 ZNF721 IGF2BP3 RRS1-DT POM121L12 WWP2 SLC4A10 DNAJB13 PLEKHO1 CRMA ATE1 LOC100289333 NTRK3
KLHL27 UFL1 RORA CFAP91 ERH URI1 LINC00470 CCAR1 RPS3 CCDC169 RBM33 SREK1 LINC00558 LTN1 ZNF425 NRBF2 MRPL32 CWF19L2 RAB1A CCN3 FAM13A CNGB3 BRAF STRC ANKRD30BP2
TIPARP-AS1 LINC01561 ELOCP28 MOSPD2 ADAD1 LOC728073 DDX3Y LOC100506457 CBLL2 SBNO1 LOC101928307 SHOX2 TMCO5A ITPR2 MYOC CST13P SHC1P1 ACAP2 LOC729732 LOC440028 ZNF397 APCDD1L-DT ATP10D AMZ1 RDH11
LILRA6 MED31 CYP2U1 SMC5 ARK2N AKAP8L ZNF586 CCDC181 NLRP5 GEMIN8 AFG1L THOC2 DKFZP547L112 PPM1A SGTB ARSI PNLIPRP2 GAS2 LOC253573 SLC2A13 C5orf63 C7orf57 TTLL2 RPL27 NFATC2IP
LOC101927151 PIGX PRSS37 PPHLN1 RUNDC3A SASS6 FBXW2 LOC653602 LOC101927478 PCP2 NR2F1 SMCP PSMA2 HOXC8 MIR99AHG SLC35G1 ZNF253 ETV5 TCF20 HDHD5 LRRC40 RAB40C TNFSF8 TNFSF13B NDEL1
LOC149684 DCT UBE2W NPW ZNF101 PDCL UGT2B4 ZNF254 LOC284912 C5orf22 FTHL17 PBX4 PHTF2 ADAMTS9-AS2 MEIOC GP1BA DYM NBDY GRIA4 CNOT7 P2RY12 IL12RB2 FNDC9 FHAD1 OIP5-AS1
LOC339568 SLC10A7 DCAF13 IER5 MED18 IGKV1-5 RBBP6 LINC00486 ARHGEF12 CEACAM4 SGSM1 MPZL1 SMARCC1 STPG2 KCNB2 ZNF80 RDH13 POU3F2 CENPF EXOSC6 MMADHC LOC100289061 CSN1S2AP ARL6IP6 PNMA3
CDC14A COQ9 ZPBP EFHB MTFR1 FLJ46875 BUB1 DCST2 CTH PLIN3 DNAJC24 PRRT2 FAM66C DPEP2 GIPC3 PCSK7 RAB40AL CDKL3 MARCHF1 SLC7A3 TF TCEAL2 CEACAM7 FLJ32742 TCEAL7
FBXL21P KMT2A RPL6 EIF4A1 TRHR LINC02875 AGBL3 UFSP2 NAALADL2-AS3 ZMYM5 LOC441178 SH2B2 GPR15LG DDIT4L OR5P2 ZNF396 RNF168 ARMC9 SAMD12 ABCC6 LOC101927914 MAGEB4 ATP6V1B1 RPL41 TASP1
KRTAP2-3 ATP9B NOCT COMMD10 TRIM2 DDX59 NOSTRIN CRYZL1 PTPN2 CENPA OR10R2 REXO6P PPP2R3C PAIP1 MAGOHB ABRAXAS1 GRK2 TMC2 MTHFD2L FBXW12 SH2D1B ZNF660 SIRPB2 PAPPA2 HRH1
TRMT11 MYF5 ATPAF1 ANKRD12 PELI2 MUC5B NPY6RP KCNK17 THAP1 KANSL3 H2AC17 LOC339803 LINC00472 LINC00964 PLEKHB2 LILRB2 RSF1 RPL37 MRGPRX2 SAMD8 EZH1 ARRDC3-AS1 MAN1B1-DT FAM199X CCDC152
FLJ36848 B3GALT2 MAN2C1 LCA5 CXCL6 DDX3X ATP5F1E WDR17 CCP110 UBA3 PCBP1-AS1 ZNF3 LOC728175 LOC100288490 SNX31 LOC101928909 DUS2 LOC728853 CCDC68 MIX23 LOC100287290 TTBK2 RPL37A FOLH1 DNAAF4
